Set: Homoharringtonine_A-172
Species: Homo sapiens
Database: Harmonizome dataset Tahoe Therapeutics Tahoe 100M Perturbation Atlas
Description: Homoharringtonine perturbation in A-172 cell line (Tahoe Therapeutics)
Set type: drug perturbation
Association: gene-drug perturbation associations by differential expression of gene following drug perturbation
Measurement: gene expression by RNA-seq

Increased expression (100):
PALM2AKAP2 HDAC9 MDM2 IFIT3 TRIO RSAD2 HIVEP2 IFIT2 KLF6 AHNAK KCNMA1 SAMD9 SLC39A11 ZFP36L1 NAV2 RND3 AFF3 OSBPL3 FOSL1 CREB5 RBMS3 CDH13 PARP14 EGFR SLFN5
TNFAIP2 FRMD6 ADM ETS1 TNIP1 RIGI STAT1 BHLHE40 ABL2 MCTP1 ZNF462 BIRC3 GADD45A MCL1 MMP12 PRKAG2 PTPRN2 DOCK9 TNFAIP3 HS3ST3A1 MYH9 FOSL2 ERBIN GBE1 SP100
GPC6 PCLO NAV3 IFI16 DEPP1 ANKRD30B DDX60L RUNX1 CDK6 TOX ATP13A3 ZC3H12C DDIT4 PHLDA1 KIAA1217 MSANTD3 MACF1 LDHA SAMD4A FNIP1 NEDD4L HIVEP1 DST XPC RGS7
CENPF MARCHF4 ASCC3 BRIP1 SAMD9L PHLDB2 CYLD GULP1 NOCT NLGN4Y ISG15 FBXL7 FRMPD4 IRF2BP2 ZNFX1 IGFN1 IL7R TLE4 SLC39A14 LYST MED13 SIPA1L3 ANXA5 RHOBTB3 ZNF292

Decreased expression (100):
- HSPA5 (heat shock protein family A (Hsp70) member 5)
- VIM (vimentin)
- GAPDH (glyceraldehyde-3-phosphate dehydrogenase)
- SPARC (secreted protein acidic and cysteine rich)
- TMSB10 (thymosin beta 10)
- DLG1 (discs large MAGUK scaffold protein 1)
- HSP90B1 (heat shock protein 90 beta family member 1)
- NAV1 (neuron navigator 1)
- LOX (lysyl oxidase)
- IGFBP3 (insulin like growth factor binding protein 3)
- FBN1 (fibrillin 1)
- MT2A (metallothionein 2A)
- PODXL (podocalyxin like)
- PLAT (plasminogen activator, tissue type)
- SERPINE1 (serpin family E member 1)
- LOXL2 (lysyl oxidase like 2)
- PTMA (prothymosin alpha)
- EGR1 (early growth response 1)
- THBS2 (thrombospondin 2)
- COL3A1 (collagen type III alpha 1 chain)
- COL5A2 (collagen type V alpha 2 chain)
- COL8A1 (collagen type VIII alpha 1 chain)
- COL5A1 (collagen type V alpha 1 chain)
- MAP1B (microtubule associated protein 1B)
- B2M (beta-2-microglobulin)
- FLNB (filamin B)
- COL1A2 (collagen type I alpha 2 chain)
- TTC3 (tetratricopeptide repeat domain 3)
- SCD (stearoyl-CoA desaturase)
- CANX (calnexin)
- HLA-B (major histocompatibility complex, class I, B)
- GARS1 (glycyl-tRNA synthetase 1)
- CACNA2D3 (calcium voltage-gated channel auxiliary subunit alpha2delta 3)
- TFPI (tissue factor pathway inhibitor)
- CALM1 (calmodulin 1)
- UBC (ubiquitin C)
- TPT1 (tumor protein, translationally-controlled 1)
- ITGB1 (integrin subunit beta 1)
- MEIS2 (Meis homeobox 2)
- CSTB (cystatin B)
- HSP90AA1 (heat shock protein 90 alpha family class A member 1)
- AKT3 (AKT serine/threonine kinase 3)
- SEMA5A (semaphorin 5A)
- CALR (calreticulin)
- PRSS23 (serine protease 23)
- HDLBP (high density lipoprotein binding protein)
- CXCL8 (C-X-C motif chemokine ligand 8)
- ZC3HAV1 (zinc finger CCCH-type containing, antiviral 1)
- RABGEF1 (RAB guanine nucleotide exchange factor 1)
- SQSTM1 (sequestosome 1)
- INHBA (inhibin subunit beta A)
- ADAMTS6 (ADAM metallopeptidase with thrombospondin type 1 motif 6)
- PSD3 (pleckstrin and Sec7 domain containing 3)
- DCBLD2 (discoidin, CUB and LCCL domain containing 2)
- GNAS (GNAS complex locus)
- FN1 (fibronectin 1)
- CTSB (cathepsin B)
- SERPINE2 (serpin family E member 2)
- ELL2 (elongation factor for RNA polymerase II 2)
- SBF2 (SET binding factor 2)
- NHS (NHS actin remodeling regulator)
- CALU (calumenin)
- DCLK2 (doublecortin like kinase 2)
- IER2 (immediate early response 2)
- P4HA1 (prolyl 4-hydroxylase subunit alpha 1)
- ARL6IP1 (ARL6 interacting reticulophagy regulator 1)
- HIVEP3 (HIVEP zinc finger 3)
- ITGA2 (integrin subunit alpha 2)
- SH3KBP1 (SH3 domain containing kinase binding protein 1)
- FSTL1 (follistatin like 1)
- GADD45B (growth arrest and DNA damage inducible beta)
- FTL (ferritin light chain)
- RTN4 (reticulon 4)
- FSTL3 (follistatin like 3)
- SUCNR1 (succinate receptor 1)
- GFPT1 (glutamine--fructose-6-phosphate transaminase 1)
- MAP4 (microtubule associated protein 4)
- TUBB (tubulin beta class I)
- NDRG1 (N-myc downstream regulated 1)
- MARCHF6 (membrane associated ring-CH-type finger 6)
- SPAG9 (sperm associated antigen 9)
- HNRNPH1 (heterogeneous nuclear ribonucleoprotein H1)
- COPB1 (coat protein complex I subunit beta 1)
- COPA (coat protein complex I subunit alpha)
- PLAUR (plasminogen activator, urokinase receptor)
- HLA-C (major histocompatibility complex, class I, C)
- MYADM (myeloid associated differentiation marker)
- DKK3 (dickkopf Wnt signaling pathway inhibitor 3)
- CD99 (CD99 molecule (Xg blood group))
- DIRAS3 (DIRAS family GTPase 3)
- CXCL3 (C-X-C motif chemokine ligand 3)
- TM4SF1 (transmembrane 4 L six family member 1)
- P4HB (prolyl 4-hydroxylase subunit beta)
- GLIS3 (GLIS family zinc finger 3)
- NUCKS1 (nuclear casein kinase and cyclin dependent kinase substrate 1)
- GLG1 (golgi glycoprotein 1)
- KCNQ5 (potassium voltage-gated channel subfamily Q member 5)
- INSIG1 (insulin induced gene 1)
- S100A6 (S100 calcium binding protein A6)
- SLC38A1 (solute carrier family 38 member 1)
